Msgn1 Pax3 Myf5 Myogenesis GSE125203 1
Homo sapiens, Enrichr library RNAseq Automatic GEO Signatures Human

Study: GSE125203
Set type: genes differentially expressed between conditions of a GEO RNA-seq study

Up-regulated or higher (250):
SDHA, CELF2, POLH, KLHL7, PRKX, CALCOCO2, GRB10, SKP2, TBC1D16, VAV2, EGLN3, CA11, RAB15, BEND4, NUP210, CALM1, GPRC5B, CD47, PEG10, PREX2, SKAP2, ZNF185, LITAF, CDH4, KITLG,
PGM2L1, TUBB4A, TBC1D2B, EGFR, ADAM17, CNTNAP2, PPM1E, GALNT2, ZNRF3, SMARCA4, CHST11, UQCRC1, HINT3, CUL1, AC007325.2, CHST15, NCOA3, EXPH5, CMTM4, CHCHD7, CARMIL1, NEO1, AGPAT4, COG1, EYA4,
COL26A1, NPTX2, MBOAT2, TMEM132B, BRI3BP, SLC25A4, TFCP2L1, LRIG1, NPC1, KIF5C, AS3MT, ARL4C, SLC22A23, RBM20, DRC11, MN1, CDH20, ARHGAP26, OLFM1, FAM111A, CACNA2D2, ASRGL1, PRR11, ZDHHC2, SORT1,
DSE, COL23A1, GJC1, SMOC2, SLC39A11, SLC7A8, CHRNA5, EPHB1, GPC4, MARK3, TWSG1, RBM47, CHD6, TANC2, H1-0, EPPK1, PBK, MARVELD2, ARVCF, DLL1, CRMP1, SAMHD1, METRNL, NEDD4L, TMEM65,
HOOK1, TPD52, CTR9, LAYN, SPINT2, C4BPB, RTL6, RAB3B, SECISBP2L, RGPD8, GREM1, PRKAR2B, SETBP1, OPTN, GLIS3, GNG7, CYFIP2, CNGA3, GGA3, TFRC, SPIN1, LRRC4, GPX3, ATP8A1, ACKR3,
CDON, FZD3, RFLNA, RAB8B, SAMD5, NGFR, MAPRE2, EIF4ENIF1, NCCRP1, KIF1A, FAM20C, CLU, CLSTN3, RCAN3, NECTIN1, TMEM170B, FMN2, POLR2A, SFT2D2, PDE4DIP, PLEKHG1, MSI2, GPR161, HDIP1, ABHD17C,
NID1, LGI2, ELOVL2, RAB11FIP4, SORCS2, FAM8A1, RNF152, SHISAL1, ERBB3, GALNT11, FARP1, TRPM1, DIP2C, EFHD1, PELI1, KIF21B, EXTL3, MTMR7, RAPGEF1, CEP104, IL17RD, OSBPL3, TENM1, PPP1R14C, USP44,
GALNT16, KLHL23, XYLT1, PRKCI, RAVER2, CCPG1, FAIM, KBTBD11, OSBPL6, SDC2, SLIT1, PDGFC, NCOA4, SRGAP3, SMARCA2, MUSTN1, PAX3, ASNS, CAMK1D, FBLN5, SH3BGR, C1R, EEF1A2, ATP9A, CYRIB,
NKD1, RALGPS2, HOXB2, HOMER2, LNX2, PDGFRL, DOP1B, MYEF2, KANK1, GPAT3, LMO4, SGCD, SAR1A, GLDC, CPEB4, EPB41L3, OTULIN, INSR, SETDB2, PPP4R4, MCF2L, NBEA, TLE4, CXADR, ATP5F1C,
RAI14, NMU, TSPYL1, ATP13A3, NBPF26, NDRG1, SULF2, PTPRJ, GRK3, BTBD3, FABP5, EFR3B, IRX2, NOTCH2, STK17A, MSX1, TMEM106C, CREG1, MINDY2, ACADL, PPM1B, CRACD, ADAMTS5, SOSTDC1, HIPK2

Down-regulated or lower (250):
ABO, ACTC1, ACVRL1, ADAM12, ADAM19, ADAMTS1, ADAMTS20, ADGRA2, ADGRG6, ADGRL2, AFAP1L2, ALCAM, AMIGO2, ANXA1, APLNR, ARHGAP10, ARHGAP29, ARHGAP42, ASH2L, ATF3, ATP2B1, ATP7B, AXL, BAMBI, BMP5,
BNC1, BNC2, BPNT2, CALCRL, CALM2, CCDC80, CD24, CD248, CD34, CDH11, CITED2, CLCN5, COL18A1, COL1A1, COL1A2, COL21A1, COL3A1, COL5A1, COL5A2, COL6A1, COL6A2, COL6A3, COLEC12, CPED1, CRB2,
CSRP2, CTSV, CYB5A, CYB5D1, DAB2, DACT1, DDR2, DOK4, DPYSL3, DYNLT3, ECE1, EDIL3, EFNB2, EIF2S2, EIF3E, EPAS1, ERRFI1, EZR, F2RL2, FBN1, FGFR2, FLI1, FLRT2, FLT1, FNIP2,
FOSL2, FREM1, FRMD4B, FTL, GATA5, GATA6, GBP4, GJA1, GLRX, GLS, GNG2, GPC6, GRAP2, GREM2, GULP1, H2AJ, HAND1, HAND2, HAPLN1, HAS2, HELZ, HEY1, HGF, HOXA10, HSPA5,
HTRA1, ID1, IGDCC3, IGFBP3, IGFBP5, ITGA8, JCAD, KCNN2, KDM6B, KDR, KRT18, KRT19, KRT8, L1CAM, LAMB1, LAPTM4B, LDB2, LGR4, LIFR, LRATD2, LRFN5, LRP11, LRRC32, LRRN4, LSAMP,
MAP4K5, MEIS1, MEIS2, MEST, MFGE8, MME, MMP15, MMP2, MMRN2, MYLK3, MYRF, NBPF8, NEK5, NELL2, NID2, NTRK2, OLFML3, P2RY1, PCDH10, PCDH17, PCDH7, PDGFRA, PDGFRB, PDIA3, PDK1,
PDZRN3, PECAM1, PFKP, PITX1, PITX2, PKDCC, PKIG, PKP2, PLCE1, PLEKHA6, PLOD2, PLPP3, PLTP, PLXNA2, PMP22, PODXL, PPIB, PPP1R15A, PRDX4, PRMT2IP, PRRX1, PRSS23, PTN, PTPN13, PTPRD,
PVR, RAB31, RABGGTB, RABL6, RBMS3, RESF1, REXO2, RGL1, RGS4, RGS5, RHOB, RHOBTB3, RHOU, RPP25, RSPO2, RUNX1T1, S100A10, S1PR1, S1PR3, SDC4, SEMA3A, SEMA6D, SEPTIN9, SERINC3, SERINC5,
SERPINH1, SH3BP5, SIPA1L2, SLC25A30, SLC2A3, SLC39A2, SLIT3, SLN, SMAD6, SMAD7, SMOC1, SNAI2, SOCS3, SOX6, SPARC, SPIN4, SPON1, SPP1, SST, ST3GAL1, ST6GALNAC3, STX3, SVEP1, SYNE1, SYTL5,
TAX1BP1, TEK, TENT5A, TFPI, TGM2, TMEM88, TMT1A, TNFRSF21, TNS1, TPM1, TSPAN5, TXNDC5, UACA, UNC5B, VCAN, VEGFA, VEGFC, VIM, WNT5A, ZEB2, ZFPM2, ZMIZ1, ZMYND8, ZNF503, ZNF761
